Set: ABL1_mutant_179_GSE45452
Species: Homo sapiens
Database: Harmonizome dataset GEO Signatures of Differentially Expressed Genes for Kinase Perturbations
Study: GSE45452
Link: http://www.ncbi.nlm.nih.gov/geo/query/acc.cgi?acc=GSE45452
Set type: kinase perturbation
Association: gene-kinase associations by differential expression of gene following perturbation of kinase
Measurement: gene expression by microarray

Increased expression (300):
RAB3IP MTHFD1 MRPL22 CA2 MRPL35 LETM1 PSMD4 NMNAT3 RHBDD1 BRWD1 HPS1 COPS8 MSI2 DIAPH3 DOCK9 PRR5 LEPR CELF1 MRE11 NDUFB6 CPZ FOXJ3 PSMD13 CR2 TMEM233
TPM1 ICE2 REXO2 TSLIG2 ATP7B TPX2 CKAP5 CYB5A CSNK1E CDCA8 ERBIN ODF2 TTK PDRG1 NOL6 CKS1B PHF6 UBE2M PTTG3P INO80 FAM131A MTX2 PSMA6 SNORA18 LPIN2
RPL17 MAP2K4 CSNK2A1 KRIT1 DHRS11 LANCL1 CCNB2 CSNK1A1 SLC25A38 RDM1 ATN1 PIEZO2 SNORD68 ANAPC10 HSPD1 TRIP13 SORBS1 VPS72 MGARP EIF4E2 ATP5F1B ASCC3 S100A6 AGAP4 PLK1
STEAP3 VPS13A SNORA80A FDX2 C8orf33 UBR3 LTN1 ACOT7 XK ICAM4 SGPP1 GTPBP8 NCS1 NUP88 CYTOR MAN2A1 PKLR AP2B1 KEAP1 FBXO7 BOLA3 SNORD46 NARF POC1A TUBG1
MAP4K4 VPS9D1-AS1 XPO7 PIBF1 PPIE MAD2L1 CTTN UBAC1 CPSF3 ANKRD9 EIF4G1 TRMT112 OSBP2 FBXW7 SNRPB COL6A5 HLTF RACGAP1 PLEKHH2 CBX3 PWP1 MATR3 RUMY2 CAB39L SHISA5
ANKRD16 TFRC SENP2 SGO1 BMP2K KIF20A MRPL4 NDUFA8 BPNT1 CDK1 CPOX JADE1 USP6NL BTF3 WT1 IMPA1 CTNNAL1 TRIM37 SACK1A KDELR3 ECD RMDN3 OAT GOLGA2P7 SYBU
USP48 DNAAF5 CHPF RCL1 PPP2R1B KMT5A ACSL3 RDH11 HSP90AB1 EFL1 CYP4Z2P DEPDC1 NUSAP1 TRIM58 GABPB1 DDX52 INCENP DCK L2HGDH U2SURP DLD CDCA3 GFUS STOML2 DCUN1D5
PKP4 FASTKD4 MYL4 RANBP10 TSKU RPP21 THOC7 PROS1 CCDC34 CYC1 CCDC59 BCAP29 CACYBP DIABLO SNORA11B GNL3 EIF2B2 PIGA OGFOD3 TBC1D32 SACK1D PCCB GCDH CAPRIN1 ALKBH2
SPTB TFG DEPDC1B YME1L1 ATXN2L MIMS2 SLC25A5 LAGE3 TMEM14C LBH TMEM108 UBQLN1 EMC3 ERAL1 SEC14L1 ILRUN ACO1 GPX3 CLPX ZNF451 DAP3 RBM43 PIM2 SLC29A1 GSR
GAB1 OSGIN2 RPS21 HBQ1 MRPL32 CHMP5 LRRC42 BAG3 UBE2L6 ORC5 RIOK3 MMADHC OTUD6B REPS2 TAX1BP1 PSMG4 PPM1A NUP58 BTNL3 SEMA3E ATPAF1 RIF1 ANKRD20A1 COX17 VAMP4
PPP4R1 DNAJC24 DFFA NUP35 CDC25C NUP37 AK4 TWSG1 QNG1 NPRL3 ATP2B1 ABCC5 PPP3CA CREB1 XPO4 ELF3 MAPK6 MRPS30 TUBB PCNP DPH6 COX5A ARL4A ABHD2 TBPL1
RAB2B IFT38 KIF15 NACAD MOB4 YWHAG MED1 SDE2 RALGAPA1 B9D1 STRN3 GADD45GIP1 PEX2 KHDRBS1 SNX25 NPAS3 MZT1 ZMYM5 MED23 FAM20B MYH10 BLTP3B GMPS ADGRG1 IKZF5

Decreased expression (300):
CERK SCP2 PLAC8 SUSD3 RAB37 PLEKHO1 LILRB3 MFSD1 MGST2 LRPAP1 LILRB2 TLR2 SLC16A5 MYADM SLCO3A1 LYST JMJD7-PLA2G4B GAPT LAT2 TSPAN4 CCDC22 FGR GRN CARD16 TCIRG1
SCN4B RNF216 CLCN7 LINC01278 MAP4K1 CERT1 SLCO4C1 LRIG1 PTGER4 POGK ASGR1 ZBTB35 RHBDF2 NAIP SRGN CMTM3 SPRY2 HPS5 FXYD5 NUDT14 CCDC106 HCP5 GNPTG RPL15 FMO4
PLBD1 IFNAR2 MPV17 LAMP2 KIFC2 MPRIP TMEM219 CSF2RA SYK SLC26A8 LST1 TIPE2 ITGAL CYSLTR1 SPI1 TSPAN32 PPP1R21 RILPL2 ACTR1B MYH9 CD14 AFF3 SIRPB1 GAS7 CLSTN1
CRACDL CTSS LOC606724 PLD3 SLC1A3 ATP2B1-AS1 SLC28A3 PLEKHA1 LY86 NSF PSAP OSBPL5 GNAI2 CUEDC1 GAMT SMAGP MANBA MSRB3 FBN2 RAPGEF1 SH2D3C TSPO SLC2A9 PWWP2B PIK3CG
POLR3H HIPK2 RAB5C SERF2 FCN1 LAIR1 DNAH1 TRAK1 SLC44A1 HVCN1 GGA2 TADA2B CSTA ERP29 SGSM2 SNTB1 SH3BP1 SLC35H1 SLC75A1 RASSF4 PLEKHO2 PLEKHG3 DHRS4 CTSA YPEL2
ROPN1L SLC45A4 GRINA RRAGD ZFHX3 KIAA0319L CFC1B PIK3R1 TPP1 CCR2 PLIN3 CLEC7A HLA-DRB3 CYP2S1 GNAS NPTN PACC1 RUNX1 MMRN1 MYO9B GMFG RNASE3 DOCK2 CFP ANGPTL6
MACROH2A1 ARHGAP27 C9orf72 EML3 LPAR6 CX3CR1 SULT1A1 CHCHD7 NAGPA DGCR6 COLGALT1 TRAPPC5 DUSP4 ZNF669 SORL1 ADAM15 PYCARD CEP350 NLRP3 TRIM8 RPS6KA4 POR GPR160 GAS6 SVIL
AIF1 SERPINB8 DKFZP586I1420 SH3BP2 HIGD2A SNX27 RBM4B WAS LRMDA LTA4H RHOG MARCHF1 PPP1R1B GPR162 AKR1A1 NBPF9 LILRA3 TPM2 GPSM3 AKR7A3 DPEP2 CNPY3 TAGAP EP400 ARRB1
BICD2 EVA1B NAGK PRKCD RAP1GAP2 MATK CLNK PNKD LAMTOR1 SMIM14 CD1E CRTAP ZNF467 INSIG1 USF2 TOX P2RY10 CLIP2 ADPGK PLBD2 C5 SPNS3 TNNI2 INF2 C5AR1
CCM2 DUSP3 MSRB1 THBS4 CSF3R DIP2B CFAP119 AK8 EML4 PITPNM1 EHF MTMR14 CYP27A1 AKNA AZU1 SUN2 OSCAR SERPINA1 LPXN DTX2 RALY POMT1 TBC1D13 CBR3 CAMK2G
TOM1 TMEM131 NIN CD33 TPMT LMO4 MEF2D CYP2C19 HYAL3 ZDHHC6 PTPN6 FAM238B IGFBP7 NOTCH1 PIGM PAK1 ELMO2 SMCO4 PILRA PTPRE DDIT4L NBPF11 GPRIN3 TP53I13 RAB4B
HLA-DRB4 BEND5 LCP1 RASAL3 ME1 GPR18 TTC3 VGLL4 ITGA7 GALNT3 RRAGC RNASE2 ANKRD33 MS4A4A FGD3 FCGR2B TYMP PAM SUMF1 LTC4S SNX17 SELP ALCAM TACSTD2 TTC39C
